# Fenofibrate-100 mg/kg in Corn Oil-Rat-Liver-1d

Organism: Rattus norvegicus
Source: Enrichr library DrugMatrix
Set type: genes differentially expressed in rat or human cells and tissues after a compound
Resource: https://ntp.niehs.nih.gov/drugmatrix/

Up-regulated or higher (301):
Abcd3, Acaa1b, Acaa2, Acadl, Acadm, Acadvl, Acat1, Acox1, Acox2, Acsl1, Acsl4, Adh1c, Adh4, Adi1, Adora1, Adra2b, Adtrp, Aig1, Akap4, Alas1, Aldh3a2, Anapc2, Apoc1, ARD1, Arf5,
Arhgef7, Asic3, Atp5f1c, Atp5mc3, Atp5pb, Atp5po, B3gnt7, Banf1, Bbs2, Bcap31, Btf3, Bud31, Bzw1, C18h18orf32, C5h1orf50, C8b, C9, Ca3, Cacna2d3, Capn15, Capn9, Ccdc86, Ccng1, Ccr5, Cdc42,
Cdk1, Cela1, Chchd6, Chkb, Chpt1, Cib2, Cidea, Cisd1, Clu, Cmbl, Cops9, Coq7, Cox14, Cox5a, Cox7b, Cpt1a, Cpt1b, Cpt2, Cr1l, Crat, Crot, Cstb, Cycs, Cyp17a1, Cyp2a2,
Cyp2e1, Cyp3a23-3a1, Dapk1, Dctpp1, Decr1, Dhdds, Dhrs1, Dhrs7, Dnajc15, Dph3, Dpys, Dram2, Dusp2, Eci3, Eef1b2, Ehhadh, Eif2s1, Eif2s2, Eif4a1, Emc6, Enpp2, Ephx2, Etfb, Faap24, Fabp1,
Fabp7, Fads2, Fam32a, Fcgrt, Flna, Fmc1, Foxa3, G0s2, Gadd45a, Gatad2b, Ghdc, Gjb1, Gk, Glod5, Grm7, Grpel1, Hacd2, Hacl1, Hadh, Hadhb, Herpud1, Hmga2, Hmgn1, Hprt1, Hsd17b10,
Hsd17b2, Hspa8, Hspe1, Ibsp, Immt, Insyn1, Isca2, Jagn1, Katnbl1, Kcna2, Kynu, Lage3, Ldhal1, Leng9, Lias, Lrp1, Map2k5, Mapk14, Mbd3, Mcrip2, Mgat3, Mgmt, Mgst1, Mlycd, Mrnip,
Mrpl11, Mrpl15, Mrpl17, Mrpl21, Mrpl30, Mrpl32, Mrpl41, Mrpl42, Mrpl53, Mrps12, Mrps14, Mrps24, Mrps25, Mrps33, Mrps35, Mrps5, Mrps7, Msrb1, Mtarc1, Mtch2, Mterf4, Naxe, Ndufa10l1, Ndufa3, Ndufa5,
Ndufb11, Ndufb7, Ndufb8, Ndufs7, Nedd8, Nme1, Nme2, Npm1, Nptxr, Nradd, Nsa2, Ntaq1, Nudt7, Orm1, Park7, Pdk4, Pemt, Perp, Pfkfb1, Pgam1, Pgap6, Pgrmc2, Pkib, Plau, Pld2,
Plekhb1, Pnpla2, Polr2i, Ppcs, Ppie, Ppm1f, Ppp1ca, Prpsap2, Psma4, Psma6, Psmb2, Psmb3, Psmb7, Psmd13, Psmd6, Ptpn7, Pxmp2, Pxmp4, Qprt, Rai14, Ran, Rarres2, Rbm25l1, Rbm8a, Rdh16,
Retsat, RGD1561181, RGD1563521, Rnls, Rpl10a, Rpl18, Rpl21, Rpl32, Rpl6, Rps10, Rps11, Rps17, Rps19, Rps20, Rps3a, Rps6, Rps8, Rsl1d1, Sar1b, Sars1, Scn4a, Serpini2, Shmt2, Slc16a1, Slc22a7,
Slc25a20, Slc25a30, Slc25a33, Slc27a2, Slc34a2, Slc7a9, Smad5, Snw1, Sod1, Sorbs1, Spon2, Suclg1, SULT1C1, Sult1e1, Tbca, Timm10b, Timm13, Timm17a, Timm21, Timm23, Timm8a1, Tln2, Tmem126a, Tmem14c, Tmem176a,
Tmem50a, Tmt1a, Tnf, Tnfrsf11b, Tnfrsf9, Tnfsf12, Trnt1, Ttc1, Ttn, Tuba1b, Tubb4b, Txn1, Txnip, Ube2b, Ube2f, UGT1A6, Uqcc2, Uqcrh, Use1, Vdac2, Vnn1, Vps29, Vps33b, Vps51, Washc3,
Wdr12

Down-regulated or lower (299):
Abcc6, Pdia3, Tars1, Slc10a1, Ece1, Serp1, Ppp1r3c, Wbp1l, Lipc, Abca8a, Nit2, Sigmar1, RT1-Da, Ccl6, Sec22b, Cth, Msmo1, Cyp2c22, Xpo7, Fetub, Alad, Dgat2, Aox1, Dcxr, Mogs,
C1qa, Aspg, Nudt4, Snrnp25, Upb1, Tat, Canx, Erp29, Diaph1, C4bpb, C4bpa, HSD3B, Sccpdh, Insig2, Ebp, Emc3, Alb, Serpina3m, Acly, Fdft1, Tmem150a, Atp6ap2, Nsdhl, Serf2, Dnajc3,
Pigr, Dhtkd1, Copz1, C1qc, Itih4, Sc5d, Vtn, Psmd5, Plg, Ppp2ca, Hhex, Tmem97, Fam120a, Rtcb, Popdc2, Prxl2b, Dnase1l3, Fahd1, Prph, Mbl1, Ctdsp1, Nherf1, Lcat, Vkorc1, Sult2a1,
Ddc, Apoa1, Derl1, Eif4g2, Rpsa, Cyp1a2, Tacr1, Prelid1, F10, Stac3, Gc, RGD1565157, Phlda3, Dynlt3, Npc2, Psmb4, Aldh6a1, Serpind1, Tst, Copa, Nr1h4, Itih3, Asgr2, Gstt3, Abat,
Cp, Cd36, Gnpnat1, Myh9, Nt5e, Amfr, Tpt1, Gjd2, Txndc15, Zfp36l1, Cxcl12, Carhsp1, Wfdc2, Ahcy, Pdia5, Mgat4b, Sdf2l1, Slc37a4, Hmgcr, Fmo5, Avpr1a, Dpyd, C1s, P4hb, Ang,
Ugt2b15, Slc22a1, Cope, Stbd1, Serpina3n, Htra1, Tram1, Ugp2, Selenop, LOC302085, Cfi, Nipsnap1, Uso1, Akr1a1, Rpl10, Pon1, Fth1, Slc22a18, Tm9sf2, Nlgn2, C3, Rpl23, Cd74, Agl, Alcam,
Fasn, Cyp2c6, Mdh2, Mif, Akr1c14, Lypla1, Pdia4, Gclm, Cavin3, Mvd, Oaf, Psme4, Tsc22d1, Cd302, Azgp1, Stt3b, Tmem223, Spp2, Rbp1, Klkb1, Hspb8, Gck, Plaat3, Hrg, Serpina3c,
Kdelr2, Lamp1, Cmpk1, Apcs, Gsr, Cdh1, Creld2, Prodh1, Prodh2, Ldha, Cyb5a, Cyp2c11, Pnp, Napa, Ephx1, Pah, Pmvk, Rnase4, Slco2b1, Pgrmc1, Sumo3, Cpb2, Ppa1, Os9, Gstm1, Gsta3,
Ccdc47, Arap1, Ctss, Ankrd13c, Mpc1, Nrep, Atp5mc1, Acta2, Serping1, Hsd17b6, Acad8, Pccb, Rpl39, Pex5, Vegfa, Sult1a1, Hnrnpm, Acp2, Son, Gamt, Cyp4f6, Pgk1, Id2, Maob, Tspan31,
Depp1, Serpina11, Selenof, Cyp7a1, Csrp1, Acss2, Phb2, Pacc1, Apoa2, Ftcd, Apoa5, Fkbp11, Gsta2, Pck1, Mat1a, Tmed9, Gda, Cdo1, Slc19a2, Slc25a3, Osgin1, Raly, Fads1, Mal2, Akr7a3,
Rpl12, Aadac, Rida, Scarb1, Isyna1, Dio1, Stard10, Fgb, Irf2bpl, Ubl3, Gclc, Papss2, Srd5a1, Apoe, Cpn1, Tsku, Cdc50a, C1qb, Gbe1, Acy1, Srsf5, Agpat2, Tmpo, Pttg1ip, Cyp3a18,
Sparc, Fbp1, Ctsc, Tmed2, Arhgef19, F5, Hao2, Tmed7, Tgoln2, Hspa5, Serpina10, Mtarc2, Smpd1, Baat, Comt, Glul, Abi1, Akr1d1, LOC120101643, Nqo1, Hp, Pts, Pnrc1
